# AH-6809

Organism: Homo sapiens
Source: Enrichr library LINCS L1000 Chem Pert Consensus Sigs
Set type: genes differentially expressed after treatment with a drug or compound
Resource: https://maayanlab.cloud/sigcom-lincs/#/Download

Up-regulated or higher (246):
SOX10, CYB5R2, SINHCAF, CENPE, DCUN1D4, ASNS, SPCS3, PRR16, PPP2R3C, MXI1, CTH, A2M, CP, MS4A3, PNKP, CSRP2, TRAPPC3, SSBP2, MLF2, NME4, F13A1, ACSL1, RNASE2, KHDRBS3, CLDN7,
DPAGT1, PLSCR3, DSTN, ARHGEF12, ADD3, NDN, CDC20, DHRS2, HBB, WIPF2, NMU, SNCA, FAM171A1, PIP4K2A, BUD23, CAMSAP2, ARNT2, ANOS1, RBM3, JUND, TKT, TRRAP, COLEC12, BAMBI, DLC1,
UGP2, ARPC1B, CXCL9, ANP32E, MAGEA6, PLAT, WASF1, HK2, MAGEA3, S100A2, ZNF589, HSD17B11, PIK3R4, BAG3, FOXJ3, PLEKHA5, CLGN, PHLDA1, DAAM2, ABCC4, PCLO, PDE10A, LMO3, SLC35A3, CHMP6,
ADGRF5, TUBB6, IKBKE, TGFB1, NID2, STAM, PMP22, LGALS1, CD36, CTSG, OSBPL10, DHTKD1, PLAAT3, PTGIS, CXCR4, BZW2, RNASE1, SHTN1, AHCYL1, DENND5A, SLC16A6, CCDC92, SMARCD1, CADM1, MAP3K7CL,
CTDSPL, ADGRL2, FSTL1, IGFBP5, FN1, MUC16, PCNA, PRKD3, VAMP8, TSPAN4, E2F2, DCLRE1C, FUCA1, KIF1B, PAX6, FOXF2, GNAS, SLC43A3, MMD, PRKX, TYRP1, FEZ1, ANKMY2, EPHA3, ALDH1A1,
AKT3, LIMCH1, ANKRD10, DCT, DOCK4, ITGAV, NXN, CLC, HHEX, LUM, LSM5, DNAJB1, KRT8, MAGEA1, PLTP, CNN3, GPX3, GAL, TBC1D31, NELFCD, DUOX2, MET, PTBP2, BET1, LGALS3BP,
SLC4A4, HMGB1, CCNB1IP1, APLP2, DHDDS, SDCBP, SERPING1, NMT2, ITGB1BP1, ITGAM, TBL1X, PDE1A, ABCC5, PFN1, GOLM1, SPP1, MAGEA12, CREM, VPS72, COL9A2, DNAJB6, XPNPEP1, CDH6, CD320, PRKAR2B,
COCH, CA2, PRKCI, HLTF, PDGFRA, NSG1, SLC7A11, ITGB1, TP53BP2, PRKCSH, OSBPL9, TRPC1, TBC1D9B, NUP107, MITF, GSDME, KANK2, GDF15, PLAC8, LEPR, RELN, TMEM100, SLC25A15, TPD52, NBEA,
SLC4A7, PRAME, ARHGAP29, SLC25A13, BACE2, ATP10B, FOXF1, SC5D, CUTC, TIMP1, NCAPD2, RHOBTB1, HEY2, GNG11, TMX4, HMGB2, NPTX2, GLUD1, KRT15, FABP5, G0S2, MXRA7, SPRED2, PKD2, JAG1,
PMM2, CLIC5, TRAPPC4, ALDH2, WASF3, PMEL, SOBP, SNX7, GATA2, RPN2, ASPH, AKR1B1, HYOU1, HSPA6, CD40, SORL1, BEX4, OXSR1, MID1, PUF60, KRT18

Down-regulated or lower (243):
RNH1, HMGCR, COQ8A, BCL2A1, F12, IL6ST, COPS2, CXCL14, CBR3, AACS, NR3C1, TXNDC9, MAOB, TRAPPC6A, SLC16A1, SAC3D1, CPD, PON3, BRD2, PLEKHM1, CAMK2N1, GATA3, LGALS3, MLLT3, IFITM1,
ADM, SERPINA1, SIK1, BAD, PTPN3, SERPINI1, NOSIP, NEFH, SLC12A7, PCSK1N, CHI3L2, AAMDC, PNRC1, NDRG2, CD1E, PSMB8, ECI2, AKAP8L, ACYP2, PAK1, CSRP1, TLK2, ISG15, ALDH3B2, MYBPC1,
CLIC3, TXNIP, LY75, DRC9, RRAGA, UBFD1, PSMB9, MAP2K5, TOPORS, IL32, ARHGEF10, AOC1, IFI6, PDZK1, PROM1, MREG, MCOLN1, BAALC, ABHD6, COL21A1, BIN1, LRP5, PDZK1IP1, NCF2, EEF1A2,
NOL3, ST3GAL5, RANBP6, IFIH1, NFKBIA, NMI, IGFBP2, KCNK5, NCK1, SLC27A2, CHSY1, CYCS, RPS5, REEP1, EIF1AY, ITGA6, PLPP1, DAPK1, NEBL, MMP12, TXN, AKR1C3, SQOR, ESR1, STEAP3,
RAB15, ASS1, SUV39H1, STK10, MYB, MMP3, SLC1A1, CEBPD, TPD52L1, CFB, NLGN4X, IFI16, KLHL21, HLA-B, COL17A1, UBE2J1, MMP7, MX1, EEIG1, IDH2, PLN, CCNB2, ANPEP, AKR1C1, ELL2,
CADPS2, LAMA3, AQP3, P4HTM, LRP10, TFF1, IPO13, GRP, CRELD2, SERPINA5, MATN2, EIF5B, TFDP1, KMT5B, TAP1, IFI27, LAMC2, LTBP3, CARD10, PTGER4, OLFM1, PALMD, LPCAT1, FXYD3, DENND2D,
ASPN, NAT1, CD93, CDKN1A, IGFBP6, DKK1, AREG, MYLIP, ID1, TPM2, LTF, HSPA2, EPHB2, CTSH, MAP3K5, SPINK1, FAP, KLF10, TBXA2R, UGT2B17, CPB1, RNF103, PCLAF, CHI3L1, TNC,
AQP1, PLA2G4A, LEFTY1, PXMP2, HOXD11, IL1RAP, RCAN1, GATM, LAMB3, CAV1, PTK2B, SLC35D1, CAPN6, SLC30A1, MED13L, CCL2, CA12, BTG2, UTP14A, CNN1, TIPARP, CLTB, PCSK1, NEDD9, HLA-DRA,
RASA1, ENPP1, CDC42EP3, AKR1C2, APOD, NPY1R, GAS1, CKS2, TM7SF2, SMARCA2, TENT5A, BDKRB1, BMP6, IQGAP2, NTRK2, SPOP, CD44, MICALL2, TMPRSS3, CLEC2B, NMRK1, TFF3, VDAC1, LPAR6, SOCS2,
TES, ITM2A, TMEM50B, MME, GBP2, SHB, NRN1, CPT1A, CKB, MFHAS1, MMP1, EIF3J, CSPG5, MGP, VSNL1, POSTN, ACLY, CDC37L1
